Gene list: CRCGN014_HEPG2_3H:F21
Species: Homo sapiens
Database: Harmonizome dataset Carcinogenome Chemical Perturbation Carcinogenicity Signatures
Description: rotenone 40.4 um perturbation at 3 h in HEPG2 (Carcinogenome)
Set type: small molecule perturbation
Association: gene-small molecule perturbation associations by differential expression of gene following small molecule perturbation
Measurement: gene expression by L1000 assay

Increased expression (78):
EGR1, ABCC5, ZFP36, HSPA1A, STIMATE, PRR15L, JUN, IER3, GSTZ1, MAP7, PPP1R13B, TIMP2, DDIT4, TEX10, JADE2, EDN1, FOSL1, STAP2, E2F2, NOTCH1, STK10, ANO1, INPP4B, CIAO3, RRS1,
TRIB1, NFKBIA, NOL3, AMDHD2, MEST, IER2, CSK, TCFL5, ATF3, LCN2, MYC, BZW2, PPARG, DNAJB1, ZNF589, HYOU1, DYRK3, IKZF1, CYCS, CLDN4, KCNK1, DDX42, GADD45B, KDM5A, UFM1,
DTX2, HSPA6, CLK3, VGLL4, GSK3B, FHL2, HAAO, RFNG, FOSB, SOX4, LOC127933115, EGR3, CNPY3, KIFBP, PHLDA2, DCUN1D4, PRH1, EDC3, KRT9, BARX1, ARHGEF16, ATXN3, DUSP2, SPAG1, MICA,
BBX, BAMBI, C8G

Decreased expression (69):
- PCNA (proliferating cell nuclear antigen)
- FASTKD5 (FASTK mitochondrial RNA regulator 5)
- IARS2 (isoleucyl-tRNA synthetase 2, mitochondrial)
- LDHD (lactate dehydrogenase D)
- ZNF586 (zinc finger protein 586)
- GNAS (GNAS complex locus)
- GET1 (guided entry of tail-anchored proteins factor 1)
- ZDHHC6 (zDHHC palmitoyltransferase 6)
- NT5DC2 (5'-nucleotidase domain containing 2)
- OXA1L (OXA1L mitochondrial inner membrane insertase)
- IDH1 (isocitrate dehydrogenase (NADP(+)) 1)
- SLC7A5 (solute carrier family 7 member 5)
- CD320 (CD320 molecule)
- YTHDF1 (YTH N6-methyladenosine RNA binding protein F1)
- TUBB6 (tubulin beta 6 class V)
- ARID5B (AT-rich interaction domain 5B)
- CCNB1 (cyclin B1)
- CHMP4B (charged multivesicular body protein 4B)
- CCNB2 (cyclin B2)
- ISOC1 (isochorismatase domain containing 1)
- NOP56 (NOP56 ribonucleoprotein)
- BLCAP (BLCAP apoptosis inducing factor)
- CDC25B (cell division cycle 25B)
- C2CD5 (C2 calcium dependent domain containing 5)
- ANKRD10 (ankyrin repeat domain 10)
- TXLNA (taxilin alpha)
- IDH3B (isocitrate dehydrogenase (NAD(+)) 3 non-catalytic subunit beta)
- TMEM230 (transmembrane protein 230)
- ACTMAP (actin maturation protease)
- NISCH (nischarin)
- GYS1 (glycogen synthase 1)
- TLCD3A (TLC domain containing 3A)
- CENPB (centromere protein B)
- DNAJA3 (DnaJ heat shock protein family (Hsp40) member A3)
- MAT2A (methionine adenosyltransferase 2A)
- ITGA7 (integrin subunit alpha 7)
- PKIG (cAMP-dependent protein kinase inhibitor gamma)
- PCCB (propionyl-CoA carboxylase subunit beta)
- CDK1 (cyclin dependent kinase 1)
- DDRGK1 (DDRGK domain containing 1)
- SNRPB2 (small nuclear ribonucleoprotein polypeptide B2)
- MEGF8 (multiple EGF like domains 8)
- SOX12 (SRY-box transcription factor 12)
- MAVS (mitochondrial antiviral signaling protein)
- SNRPB (small nuclear ribonucleoprotein polypeptides B and B1)
- ABCB6 (ATP binding cassette subfamily B member 6 (LAN blood group))
- CGRRF1 (cell growth regulator with ring finger domain 1)
- TUBA1C (tubulin alpha 1c)
- NDUFS2 (NADH:ubiquinone oxidoreductase core subunit S2)
- POGLUT1 (protein O-glucosyltransferase 1)
- SMARCD3 (SWI/SNF related BAF chromatin remodeling complex subunit D3)
- SUV39H1 (SUV39H1 histone lysine methyltransferase)
- TRMT61B (tRNA methyltransferase 61B)
- MEMO1 (mediator of cell motility 1)
- DHTKD1 (dehydrogenase E1 and transketolase domain containing 1)
- TCTN1 (tectonic family member 1)
- CDS2 (CDP-diacylglycerol synthase 2)
- SLC5A6 (solute carrier family 5 member 6)
- PFAS (phosphoribosylformylglycinamidine synthase)
- VAPA (VAMP associated protein A)
- HRC (histidine rich calcium binding protein)
- SAMM50 (SAMM50 sorting and assembly machinery component)
- UBE3C (ubiquitin protein ligase E3C)
- KIF3B (kinesin family member 3B)
- DPP8 (dipeptidyl peptidase 8)
- TUBA1B (tubulin alpha 1b)
- YME1L1 (YME1 like 1 ATPase)
- PSRC1 (proline and serine rich coiled-coil 1)
- PSMG1 (proteasome assembly chaperone 1)
